# kinetin

Organism: Homo sapiens
Source: Harmonizome dataset LINCS L1000 CMAP Chemical Perturbation Consensus Signatures
Set type: small molecule perturbation
Association: gene-small molecule associations by differential expression of gene following small molecule perturbation
Measurement: gene expression by L1000 assay

Increased expression (1):
ZDHHC6

Decreased expression (1):
- SYNGR3 (synaptogyrin 3)
